Organism: Homo sapiens
Source: Enrichr library LINCS L1000 Chem Pert Consensus Sigs
Set type: genes differentially expressed after treatment with a drug or compound
Resource: https://maayanlab.cloud/sigcom-lincs/#/Download

Up-regulated or higher (246):
OXA1L, CCK, MAP2K6, ALDH1A1, CLEC11A, MAPT, KRT1, GATM, CLDN10, LSM5, MCUR1, ACAT2, ERG, RAD54B, F13A1, MGAM, KRT14, CALB1, MME, DCPH1, HAT1, GAB2, ALCAM, VWA5A, DACH1,
PTGDS, GLUL, RIDA, ATF3, HOXA5, AOC1, TCEAL1, NUDT21, RPP14, VDAC1, HSDL2, PLPBP, EIF5A, AQP1, ST6GALNAC2, MNAT1, SERPINB1, CDC42, GOLT1B, CFI, MAL, LDB2, ENPEP, ID3, GPM6B,
CPS1, AZIN1, PCK1, ACKR3, PPIF, NDRG2, CBR3, TMEM47, MRPL39, GNA13, BBOX1, NDC1, PAPPA, WWTR1, CDH2, HNRNPH1, SOX17, RBMX, ARMCX3, NDUFS1, PTN, BAALC, GBP1, RNF167, CD52,
EHF, MED21, PDZK1, RAPGEF2, PVALB, MAGED2, VAV3, NR3C1, SUB1, RGS4, GGH, FAIM2, PAQR6, RPRD1A, DRC9, ECI2, PMP2, ERGIC3, ANO1, FERMT2, COX4I1, RGCC, GLDC, NFIB, AMD1,
ARMCX2, LMO2, SPATS2L, RGS1, STOM, UBA6, GBA3, GUCY1B1, DEFB1, GJA1, ALDH3B2, FABP7, UGT2B28, AK4, RBP1, IL6ST, TBXA2R, HEY1, PRKCQ, DOK5, GALNT6, ABHD6, CX3CR1, OXSM, CLU,
PEG3, EDN3, PNMA2, RASGRP1, NINJ1, HP, IQGAP2, NME5, FXYD2, RCN2, ADAM12, AKR7A2, SPON1, SRPX2, CYP2J2, PDE4B, KLF2, IL18R1, ERLIN2, FAM171A1, FAR2, DCUN1D4, SAMSN1, PXMP2, NRN1,
MGST3, C1QBP, SRGN, OLFM1, IFRD2, NRIP3, HEY2, DCXR, KHDRBS3, PTX3, DAZAP2, RNF138, LMO4, KRAS, CTNNA2, ASNSD1, ADD3, EFCAB11, CXCL12, EEF1D, PLPP3, SELL, SLC15A2, EFHC2, ASPA,
TMT1A, RAP1B, PSAT1, SYT11, ADGRG2, EMX2, ELOVL5, SLC31A1, CDC42SE1, PLP1, FAM107A, CA2, TBX2, FBXO11, SCML1, HOPX, BCAT1, AKAP12, EIF5, CDKN1B, RHOBTB1, YPEL5, PTK2, SLC47A1, ALDH8A1,
CXCL14, SLC17A3, STK32B, S100B, TMEM38B, NAT1, TECR, WFDC2, ATP5MC3, DPYS, IMPDH2, ZNF423, MSX1, QKI, CX3CL1, STC2, CD69, NUP85, CIAO3, ASRGL1, PHYH, SCRG1, SERHL2, CASP7, ITGA6,
TIMM9, HOXB2, EIF4B, PADI2, AGT, IPO7, ADIRF, ESR1, AREG, SPARCL1, NPR3, RMND1, RCN1, JAM2, RPS26, NPM1, DNTT, FSD1, ID4, EFNB2, NDP

Down-regulated or lower (246):
GSTT1, GLS, PAPSS1, COL6A3, TACC2, MICAL2, ADCY9, TRIB3, EPCAM, COL4A5, IPO13, MYH11, ABCC10, LRP5, MFGE8, LRRC15, HK2, PMM2, IRS1, PDGFRL, ADO, QSOX1, JUP, FIS1, LAMB1,
PARP12, MMP9, PDLIM5, SNX1, CCNB1, SLC16A6, HSPG2, ALOX5, CNIH4, PLEKHM1, ADH1B, GALNT7, COLEC12, DPYSL3, NUAK1, LYN, POU2AF1, TNIP1, ST18, MLPH, ADM, ADCY1, PACSIN2, TBC1D8, TNS3,
CYFIP2, CXCL9, ESRP2, SPP1, IGF2BP3, SUN1, IL7R, PLPP2, SPRED2, KCNS3, MED13, MX1, SFTPB, EPB41L4B, OSBPL10, KRT19, CD14, CBX1, ST14, SLC7A5, PLXND1, NINL, CCN5, AKR1C2, PBX3,
FXYD3, ECM1, PDLIM3, SORBS2, C3, PIEZO1, GABRE, ZNF638, PILRB, MT1M, MYRF, TPCN1, PEG10, APOD, DSP, DNAJC12, CTSA, SPON2, KRT18, ADRB2, PLK2, ACSL1, HOOK2, NXN, DDX42,
TIMP1, TM4SF1, BIK, NVL, SLCO4A1, EIF3B, SCNN1A, EDRF1, PPL, MUC5B, SPINK1, RRBP1, TGFA, MMP19, CST6, NCOR2, SOX11, MITF, NFATC3, INSM1, CTSH, ITGB1, LTBP3, CNPY3, ARMC9,
APLP2, CTSZ, PDE9A, TSPAN4, FLNA, SEMA3C, TAX1BP3, SYCP2, LUM, AKR1C3, YME1L1, AOC3, FKBP4, CHGB, LAMA5, TMC6, PAPSS2, TXNDC9, TYMP, STC1, ACTN1, DOCK4, TGM2, MS4A1, CD163,
GPER1, TNFRSF17, ENO2, PLXNB2, PXN, TOX3, RAMP1, F5, SFTPA2, AKAP9, ATP2A3, STK26, NFE2L3, KDM3A, DST, TCF7L1, RBCK1, GPNMB, LGALS3BP, SVIL, CKB, GATA6, ADARB1, GSDME, GPX3,
MAOA, GRAMD4, DEGS1, GSE1, PERP, CDKN2A, GOLGA8A, ZDHHC11, LCK, CD55, HMG20B, KMT5B, LPCAT1, ARNT2, USP13, KYNU, CHKA, FBLN1, ADGRF5, TRIB2, COL6A2, C4BPA, FN1, ITGAE, TMEM158,
ASPH, PCNA, FILIP1L, SMYD3, IGHMBP2, RIPK4, PDE10A, QPCT, MALL, SPIB, NADK, LAMA3, ARHGAP45, CXCL1, AKR1C1, TMPRSS3, CXCL2, ITGA3, CADM1, WDR26, NSUN5, COL4A2, ABCC3, LBH, EXT1,
GCNT3, ODC1, AMIGO2, ELF4, PLXNC1, P2RX5, CFD, TGFBI, JCHAIN, COCH, OBSL1, PHLDA2, MICALL2, SERPINF1, ACTG2, SLC38A1, EGR1, PLXNA1, CD44, KIAA0930, AEBP1

Gene set: Nikethamide
